Engineering Directs Vascularization Multilineage GSE159491 6
Homo sapiens, Enrichr library RNAseq Automatic GEO Signatures Human

Study: GSE159491
Set type: genes differentially expressed between conditions of a GEO RNA-seq study

Up-regulated or higher (250):
SDHD, RPL9P8, AKR1A1, GPX1, RPS18, RPS25, UBL5, NDUFA3, RPS14, CTHRC1, LRRC75A, OST4, H4C11, SLC25A20, ATP5F1B, RBX1, LPCAT3, LIPA, TMEM256, DGAT2, RPL10, AKR1D1, TENT5C, H4C2, RPL37A,
RABAC1, SKP2, EEF1A1, FGG, SMPDL3A, COPZ1, ELOVL2, SLC25A3, ENPP1, GLUL, TM7SF2, H4C14, ADCY9, LAMTOR5, SUMF2, UGT2B11, MEST, RPS11, PITX2, CIRBP, UGT2A3, ADH5, HMGCS2, HCFC1R1, APOA2,
ALB, GLO1, PRSS2, ACKR3, NOX4, ASNS, TMED9, GNG11, RPS9, ARSL, CAPN3, KLHDC3, H3C6, HAPLN1, AIG1, ARLN, HIGD2A, TST, BDH2, LGALS2, NPC2, C2orf72, COXFA4, H2BC6, BANF1,
ADAMTS6, GPX7, TMEM258, MPDU1, RIMBP3C, SLC25A39, SAT2, GLRX5, FCGRT, LAPTM4B, S100A14, COL3A1, EGFL6, LAPTM4A, SDF2, CA2, ITM2C, HADH, PRDX1, FUOM, RPS23, FGA, RPL37, LDHB, HSD17B14,
GJB1, H2BC8, CDC42, ATP5MC2, AQP1, REEP1, GAMT, BRI3, RAMP1, TMEM64, ORMDL2, COA3, COX8A, NDUFA9, CATSPERG, RPL7, SERPINA7, RGN, RPS29, ACOT1, KLHL13, IDH1, DIO1, DDC, TTR,
APOC1, SNHG32, FMO1, THY1, GABARAP, RPL9, MGST2, RPL36A, GSTA1, IGFBP3, CHI3L1, RPL41P2, FMO5, PCDH18, RPL41, RPL35A, NDRG1, AFMID, MTCH2, PYURF, SSR4, PSAT1, SULT2A1, COX6A1, TDO2,
H4C5, UGT3A1, FABP1, RPS28, HGD, SLC35B2, MSMO1, APH1A, ANGPTL3, RPL31, SDHAF2, GUCY1A1, PEPD, DCN, RPS16, UQCRH, CIB1, VKORC1, WDR83OS, BRK1, MGST3, SLC15A2, HTRA1, GSTA2, NDUFB6,
COL6A3, TMEM208, H4C16, SLC3A1, RPL39, STOM, RPL30, SNX17, MME, H3-3A, SDHC, PLLP, WLS, PRDX2, INSIG1, PRSS35, SPINK1, FGFR2, RP11-1035H13.3, CCNG2, RNF5, TMEM141, TMEM37, GLMP, SMIM7,
KCTD12, AQP3, H4C8, SPON2, SSR2, RPS27, H2AC19, SLC40A1, PEBP1, TEK, GSTA4, MID1IP1, CLN3, PHGDH, ATRNL1, UNC93A, RPL32, COX7A2L, ASGR1, SLCO2B1, TMEM97, ATP5F1A, SLC37A4, CDR1, MPC2,
OLFML3, ATP5MC3, LGALS1, ATRAID, RPS3A, FTL, IGF2, WBP1, PLCG2, NREP, RPS12, KDELR3, ERG28, H4C4, CDKN1C, SMLR1, HEXA, CDK4, COX7A2, RPL10A, ANG, ENTPD5, LUM, GLUD1, FRRS1

Down-regulated or lower (250):
MYOZ2, FILIP1L, KLC1, PARP14, FLNB, GBP3, KRT7, HINT3, MACF1, SLCO2A1, ITGA2, MYH9, DNAJC21, AATF, OR2I1, PPIG, FLNA, MYO10, SVIL, DIAPH3, ZFHX3, MAMDC2, MT-ND4L, MAP7, MAP7D1,
VGLL3, LIMCH1, CTB-63M22.1, NES, MTRNR2L8, CAMSAP2, EDN1, TNIP1, HSPH1, GPS2, RSRC2, RP11-761N21.2, SWAP70, RGPD8, BAZ1A, PCSK5, NUCLEOLIN, ZC3H15, LOC102724594, LUC7L2, CLU, IER3, PHLDB2, RAI14, MIA3,
DDX27, MX1, NABP1, CWC22, OPTN, PTGS2, CCDC50, SMC6, LRRFIP2, NUAK2, BTBD9, PAWR, ID4, SMARCA4, SLK, TPM1, DNTTIP2, CLIP1, ETS2, HSP90AA1, TOP1, SMC3, RIGI, SLFN5, JADE1,
TPM2, RPL13AP5, SPTAN1, SLTM, USP53, SPTBN1, DLG5, CDKN2B, CORO2B, DSP, RDX, DDX60L, NFE2L3, USP8, GADD45A, PPP1R12A, FLNC, RPL3P4, FGF23, PALM2AKAP2, RPS23P8, DUSP1, EMILIN2, NCOA7, CEACAM1,
SRRM1, SINHCAFP3, MTRNR2L6, NEXN, CEBPD, SRSF11, BAZ2B, ITGB1P1, BNIP5, TRIB1, CXCL2, PRPF40A, DDX23, DDX10, KIF5B, MYO6, DDX21, MSN, NUDC, SEC62, RP11-325O24.5, UACA, PLAUR, TJP2, DTX3L,
MTRNR2L12, SH3KBP1, TRIO, ANKRD1, AP3D1, RAD50, DYSF, STK10, HSP90AB1, CGN, IK, CHD7, RBM25, ARID4B, GRIPAP1, OSMR, IWS1, MTATP6P1, ZNF354B, PPM1G, CYCSP55, DST, RABEP1, LAMB1, CCN2,
ACTA1, BDP1, HIVEP2, KRT8, MAB21L3, NOLC1, BMS1, ACTN1, HEG1, KRT8P3, PRRC2C, PPFIBP1, LUC7L3, DSG2, LIMA1, CNN1, UBC, MT-ND4, PIEZO1, TJP1, UBASH3B, RASSF4, PTCH2, MYO5B, ITGA5,
HDAC9, KTN1, VCL, TLN1, SIAE, PPP1R15A, TCIM, HNRNPA1P54, APLP2, ZC3H13, LMO7, EPB41L2, PRPF38B, THBS1, PNN, FNBP1, IFI16, SERPINE1, MTRNR2L4, ESF1, CARD11, CD2AP, LRRFIP1, MT-CYB, ABCF1,
DNAJC2, CHD1, MFAP1, ADAM19, CCN1, UBR4, CRIM1, TCEAL9, RP11-466H18.1, DDX46, TCERG1, SMC1A, PHACTR2, ITSN2, RNF6, OAS3, ACIN1, ITPR3, BOD1L1, ZNG1C, ZNFX1, CDC37, PHLDA2, COTL1, MTRNR2L1,
RNF213, IL32, EIF5B, ARGLU1, KIF21A, MYOF, CIRSR, RP11-1275J23.3, MTCO2P22, AKAP12, EIF3A, NSRP1, MT-ATP6, BHLHE40, GPATCH4, DDX60, WWC1, SLC4A1AP, SF3B2, CALD1, LEO1, EIF4G1, TUFT1, MT-ND1, LARP7
